CPC009 VCAP 24H-BRD-K83670234-10.0
Homo sapiens, Enrichr library LINCS L1000 Chem Pert

Set type: genes differentially expressed after treatment with a drug or compound
Resource: https://clue.io/

Up-regulated or higher (73):
- BBX (BBX high mobility group box domain containing)
- NRTN (neurturin)
- GFAP (glial fibrillary acidic protein)
- PREPL (prolyl endopeptidase like)
- ACAA2 (acetyl-CoA acyltransferase 2)
- GLI2 (GLI family zinc finger 2)
- GOLGA1 (golgin A1)
- LSM14A (LSM14A mRNA processing body assembly factor)
- RAD50 (RAD50 double strand break repair protein)
- GHR (growth hormone receptor)
- DNAH6 (dynein axonemal heavy chain 6)
- HDC (histidine decarboxylase)
- NALF2 (NALCN channel auxiliary factor 2)
- WSB1 (WD repeat and SOCS box containing 1)
- NQO2 (N-ribosyldihydronicotinamide:quinone dehydrogenase 2)
- SPDL1 (spindle apparatus coiled-coil protein 1)
- TAF4B (TATA-box binding protein associated factor 4b)
- NFE2L2 (NFE2 like bZIP transcription factor 2)
- RBCK1 (RANBP2-type and C3HC4-type zinc finger containing 1)
- NRSN2 (neurensin 2)
- PTPRC (protein tyrosine phosphatase receptor type C)
- EPS15 (epidermal growth factor receptor pathway substrate 15)
- COX7C (cytochrome c oxidase subunit 7C)
- ARID3B (AT-rich interaction domain 3B)
- NARS1 (asparaginyl-tRNA synthetase 1)
- IQGAP1 (IQ motif containing GTPase activating protein 1)
- AAGAB (alpha and gamma adaptin binding protein)
- ABI2 (abl interactor 2)
- SPAG7 (sperm associated antigen 7)
- IL16 (interleukin 16)
- NPY (neuropeptide Y)
- NRF1 (nuclear respiratory factor 1)
- EBF2 (EBF transcription factor 2)
- CEP104 (centrosomal protein 104)
- AURKA (aurora kinase A)
- PNP (purine nucleoside phosphorylase)
- MARS1 (methionyl-tRNA synthetase 1)
- XPNPEP2 (X-prolyl aminopeptidase 2)
- CHRM5 (cholinergic receptor muscarinic 5)
- FRMPD4 (FERM and PDZ domain containing 4)
- ATP2B1 (ATPase plasma membrane Ca2+ transporting 1)
- GAPDH (glyceraldehyde-3-phosphate dehydrogenase)
- CCR1 (C-C motif chemokine receptor 1)
- NEDD4L (NEDD4 like E3 ubiquitin protein ligase)
- DTNA (dystrobrevin alpha)
- CACNG5 (calcium voltage-gated channel auxiliary subunit gamma 5)
- XK (X-linked Kx blood group antigen, Kell and VPS13A binding protein)
- B4GALT4 (beta-1,4-galactosyltransferase 4)
- FAM182B (family with sequence similarity 182 member B)
- HTR5A (5-hydroxytryptamine receptor 5A)
- ALOX5AP (arachidonate 5-lipoxygenase activating protein)
- FCGR2C (Fc gamma receptor IIc (gene/pseudogene))
- CAPRIN1 (cell cycle associated protein 1)
- FBXL12 (F-box and leucine rich repeat protein 12)
- CD44 (CD44 molecule (IN blood group))
- RASGRF1 (Ras protein specific guanine nucleotide releasing factor 1)
- TAF1A (TATA-box binding protein associated factor, RNA polymerase I subunit A)
- NPR2 (natriuretic peptide receptor 2)
- HLF (HLF transcription factor, PAR bZIP family member)
- TMPRSS3 (transmembrane serine protease 3)
- HUS1 (HUS1 checkpoint clamp component)
- PGRMC1 (progesterone receptor membrane component 1)
- HSPG2 (heparan sulfate proteoglycan 2)
- BMP3 (bone morphogenetic protein 3)
- ITPR1 (inositol 1,4,5-trisphosphate receptor type 1)
- NEU2 (neuraminidase 2)
- FNDC11 (fibronectin type III domain containing 11)
- ECEL1 (endothelin converting enzyme like 1)
- CACNA1I (calcium voltage-gated channel subunit alpha1 I)
- ERBB3 (erb-b2 receptor tyrosine kinase 3)
- NRP2 (neuropilin 2)
- HAVCR1 (hepatitis A virus cellular receptor 1)
- EPS8 (EGFR pathway substrate 8, signaling adaptor)

Down-regulated or lower (90):
- ABCB6 (ATP binding cassette subfamily B member 6 (LAN blood group))
- ABHD17A (abhydrolase domain containing 17A, depalmitoylase)
- ACHE (acetylcholinesterase (Yt blood group))
- ACOT7 (acyl-CoA thioesterase 7)
- AK2 (adenylate kinase 2)
- AKR1C1 (aldo-keto reductase family 1 member C1)
- ALDH6A1 (aldehyde dehydrogenase 6 family member A1)
- AMZ2 (archaelysin family metallopeptidase 2)
- APBB2 (amyloid beta precursor protein binding family B member 2)
- APOBEC1 (apolipoprotein B mRNA editing enzyme catalytic subunit 1)
- APOC4 (apolipoprotein C4)
- APOOL (apolipoprotein O like)
- AQP5 (aquaporin 5)
- ARF1 (ARF GTPase 1)
- B3GALT1 (beta-1,3-galactosyltransferase 1)
- BAX (BCL2 associated X, apoptosis regulator)
- BHMT2 (betaine--homocysteine S-methyltransferase 2)
- BNC2 (basonuclin zinc finger protein 2)
- BRCA2 (BRCA2 DNA repair associated)
- BRD3 (bromodomain containing 3)
- C19orf53 (chromosome 19 open reading frame 53)
- CADM3 (cell adhesion molecule 3)
- CALM3 (calmodulin 3)
- CASP2 (caspase 2)
- CCDC85B (coiled-coil domain containing 85B)
- CD3E (CD3 epsilon subunit of T-cell receptor complex)
- CD47 (CD47 molecule)
- CDR1 (cerebellar degeneration related 1)
- CDX4 (caudal type homeobox 4)
- CETN3 (centrin 3)
- CIB2 (calcium and integrin binding family member 2)
- CLN5 (CLN5 lysosomal BMP synthase)
- CMA1 (chymase 1)
- COG7 (component of oligomeric golgi complex 7)
- COL6A1 (collagen type VI alpha 1 chain)
- CTSD (cathepsin D)
- CYP1A1 (cytochrome P450 family 1 subfamily A member 1)
- DDR1 (discoidin domain receptor tyrosine kinase 1)
- DOK2 (docking protein 2)
- DUSP1 (dual specificity phosphatase 1)
- EBNA1BP2 (EBNA1 binding protein 2)
- EEF1D (eukaryotic translation elongation factor 1 delta)
- EFHD1 (EF-hand domain family member D1)
- ELAVL1 (ELAV like RNA binding protein 1)
- ERBB2 (erb-b2 receptor tyrosine kinase 2)
- EVA1B (eva-1 homolog B)
- FASTKD2 (FASTK mitochondrial RNA regulator 2)
- FBN1 (fibrillin 1)
- FBN2 (fibrillin 2)
- FERMT2 (FERM domain containing kindlin 2)
- FGF2 (fibroblast growth factor 2)
- FLJ11292
- FN3K (fructosamine 3 kinase)
- FPR1 (formyl peptide receptor 1)
- FUBP1 (far upstream element binding protein 1)
- FZD1 (frizzled class receptor 1)
- FZD7 (frizzled class receptor 7)
- GALR3 (galanin receptor 3)
- GATA4 (GATA binding protein 4)
- GNA11 (G protein subunit alpha 11)
- GNRHR (gonadotropin releasing hormone receptor)
- GRB14 (growth factor receptor bound protein 14)
- HAO1 (hydroxyacid oxidase 1)
- HNRNPL (heterogeneous nuclear ribonucleoprotein L)
- HPN (hepsin)
- HPRT1 (hypoxanthine phosphoribosyltransferase 1)
- ICA1 (islet cell autoantigen 1)
- IGSF3 (immunoglobulin superfamily member 3)
- IHH (Indian hedgehog signaling molecule)
- ILRUN (inflammation and lipid regulator with UBA-like and NBR1-like domains)
- JADE2 (jade family PHD finger 2)
- MBNL2 (muscleblind like splicing regulator 2)
- MISP (mitotic spindle positioning)
- MTCL1 (microtubule crosslinking factor 1)
- PAFAH1B3 (platelet activating factor acetylhydrolase 1b catalytic subunit 3)
- PLEKHH3 (pleckstrin homology, MyTH4 and FERM domain containing H3)
- RAB27A (RAB27A, member RAS oncogene family)
- SDHAF3 (succinate dehydrogenase complex assembly factor 3)
- SLC19A1 (solute carrier family 19 member 1)
- SLC25A46 (solute carrier family 25 member 46)
- SMARCA4 (SWI/SNF related BAF chromatin remodeling complex subunit ATPase 4)
- SNHG20 (small nucleolar RNA host gene 20)
- STXBP2 (syntaxin binding protein 2)
- TMEM242 (transmembrane protein 242)
- TNFRSF21 (TNF receptor superfamily member 21)
- TPD52L2 (TPD52 like 2)
- TRIB1 (tribbles pseudokinase 1)
- UBE3C (ubiquitin protein ligase E3C)
- ZMIZ1 (zinc finger MIZ-type containing 1)
- ZMYM2 (zinc finger MYM-type containing 2)
